# GSE194163 1 V 0 GENISTEIN MOUSE

Organism: Mus musculus
Source: Enrichr library RummaGEO DrugPerturbations 2025
Set type: genes differentially expressed after treatment with a drug or compound
Resource: https://rummageo.com/

Up-regulated or higher (11):
Aagab, Amigo2, Gria1, Magt1, Plch2, Ptgds, Slpi, Syt16, Tacstd2, Tgm5, Tpm2

Down-regulated or lower (11):
Elmo1, Rspo3, Tpd52l1, Phlda2, Vim, Gcnt4, Carmil1, Mlana, Klf12, E2f3, Agr3

Study: GSE194163
